Dcis Com Bcl9 Knockdown GSE143790 1
Homo sapiens, Enrichr library RNAseq Automatic GEO Signatures Human

Study: GSE143790
Set type: genes differentially expressed between conditions of a GEO RNA-seq study

Up-regulated or higher (250):
ABCA13 ACTL8 ACTR6 ADGRG7 ADIRF AGR2 ANKRA2 ANKRD22 ANTXR2 ANXA1 APBB3 APOBEC3G AREG ARPC3 ART3 ATP5F1E ATP5MG AZGP1 B2M BBLN BET1 BRK1 BST2 BTBD8 BTG1
C12orf57 C19orf33 C1orf210 C1R CAMK2B CASP1 CBLB CCDC71L CCDC85A CCL20 CD58 CD74 CDH13 CEACAM1 CENPH CEP41 CETN2 CETN3 CFAP36 CFH CFI CHCHD10 CIRBP CLDN1 CLDN20
CLDND1 CMC1 CMTM6 COL9A3 COMMD6 COMMD8 COX17 COX6A1 COX6C COX7A2 COX7B COX7C CPE CPT1B CPVL CSRP2 CST3 CSTA CSTB CTSL CXCL1 CXCL2 CXCL8 DBI DCP1B
DEPTOR DLL1 DMBT1 DPM3 DPYD DYNLRB1 DYNLT2B EBF1 EGR3 ELOB EREG ERP29 F2R FAM3C FGFBP1 FLRT3 FN1 FOS FOXQ1 FRMD4B FXYD3 GJB2 GNG10 GPRIN3 GSAP
GULP1 HBEGF HLA-A HNMT HPGD HSD17B10 HSPB1 IFI16 IFITM1 IFT57 IFT81 IGFBP3 IGFBP6 IL13RA2 IL15 IL1A IL1B IRAK2 ITGBL1 KIAA1755 KIZ KLRK1 KRT23 KYNU LACTB2
LCA5 LCN2 LEMD1 LINGO2 LMLN LPAR6 LRAT LURAP1L LYPD3 MAPRE3 MCMDC2 MCTP1 MGAM2 MGST3 MIA MME MMP2 MMP28 MRGPRX3 MT2A MYBPC1 MYL12B NDUFA1 NFE2L3 NFKBIZ
NGEF NREP NT5DC4 NT5E P3H3 PAN2 PCDH7 PDK4 PFDN4 PHLDB2 PI3 PLAT PPP2R2B PRDM8 PRSS22 PSCA PSMC1P1 PTGES PTHLH PTPRZ1 PYCARD PYURF QNG1 RAB28 RARRES1
RASA1 RGS2 RORB ROS1 RP4-742C19.12 RPA3 RPL22 RPL23A RPL31 RPL32P29 RPL36A RPLP1 RPS21 RPS26 RPS27 RUMY2 S100A10 S100A11 S100A2 S100A4 S100A6 S100A8 S100A9 SAA1 SAA2
SAT1 SATB1 SCPEP1 SDCBP SELENBP1 SEM1 SEMA3A SEMA3D SERF2 SGK1 SH3BGRL SHISA2 SLC16A3 SLC25A32 SLC37A2 SLITRK6 SLPI SLX1B SMIM30 SNCA SNRNP27 SNRPF SOSTDC1 SPOCK1 SRP9
SS18 SYPL1 TCEAL8 TCEAL9 TCN1 TCTN1 TFB1M TMED4 TMEM135 TMEM68 TMSB4X TMX4 TNFAIP8 TPRG1 TRMT11 TSPAN1 TTC8 TXNDC17 TXNIP UGT1A6 UQCRB UXS1 VWDE XRCC4 ZNF226

Down-regulated or lower (248):
HTT, JADE3, AFAP1L1, RREB1, PHF8, TLN2, CD180, ATP2B4, SRF, RUSC2, AP1G1, PIP4K2A, TSPAN7, VCL, PRUNE2, NANOS1, COBL, RCC2, MAT1A, EIF4G1, KIAA1549, ACTG2, SRCIN1, NACC2, RNF144B,
DTL, CCN1, FZD5, SEMA3F, NFASC, ABTB3, FAF2, ANKFY1, YWHAB, FADS1, DOCK5, TMEM245, AC010970.2, TEX2, SCRN1, STAT3, ACACA, B4GALT1, CCND2, SLC7A6, EXOSC6, SLC22A23, POLR1A, EPDR1, ZFYVE26,
NT5DC3, HERC3, TPM1, INKA2, ENDOD1, NFRKB, DHX57, MRTFA, AMOTL2, PDCD11, GPC4, PMEPA1, CCND1, POMK, RABL6, TTPAL, INSR, TLE3, CLUH, KBTBD11, SCAMP5, EPAS1, GALNT6, SEMA7A, NAV2,
CACNA1D, EPB41L4B, PALM2AKAP2, CLN8, TRIM35, BMP8B, HOXA10, ATP13A2, URB2, MTF1, ZNF629, XDH, CYFIP2, CDS2, CANT1, KPNA3, TET3, TONSL, KLF15, TMEM127, MID1, NOTCH1, PLCG2, DHX33, LPCAT1,
PBX1, MAPT, RUBCN, TGFBR3, ADGRG2, VLDLR, MYH9, ZNFX1, FYCO1, RRP12, MYLK, PLEKHB2, WDFY2, OCLN, FOXP1, KIAA1210, SDC2, ABCC5, PRR5L, GNAZ, UBE2G2, TRAM2, TMEM63C, DHTKD1, GJA5,
CSRNP1, KIF1C, CDC23, ISG20L2, PIP5K1A, SRC, DPYSL2, HS3ST3A1, ZDHHC18, NOL6, TNS1, ADORA1, PRDM4, PRKAR2A, ABCB6, TSC22D2, GPATCH8, WSB2, ADAM12, FBXO45, COL4A1, ADAR, NFATC3, CA2, MDFI,
STAC2, SLC48A1, MAP3K9, RP11-512M8.5, IPO4, IVL, LETM1, PLEKHA6, HGH1, LOXL2, SMC1A, C2CD2, CRABP2, NTNG1, ARSB, SAR1A, GFRA1, RAB15, GCN1, KLF2, ITIH6, GABRP, RBM14, NOTCH3, PCYT1A,
PIGQ, SHISA9, AC096949.1, INTS3, UNC13B, RIMKLA, SYNM, PPP1R15B, RPL7L1, WWC1, NOL9, CHD7, NLGN4X, PDGFB, SH3PXD2B, EIF4EBP2, AGO1, KLHL18, ITGB3, BOC, IVD, IL17RD, ANKRD1, GJC1, SCARA3,
CA9, NAV1, MLEC, MTCL2, BCL9, VPS18, DNMT3A, RNF150, TSR1, GALNT10, NTRK2, MIDEAS, MYL9, DNAJC5, PTPN14, TRAK2, EFNA5, IPPK, RMND5A, ARCN1, FOSL2, SMCR8, EPPK1, SAPCD2, MTRNR2L1,
FBXO32, CCN2, TEKTIP1, NOTCH2, RIMS3, HDAC4, TAGLN, NDST1, AMOT, BLTP2, THBS1, TFCP2L1, NES, FSTL1, PTDSS1, FLNB, RBBP5, MTRNR2L8, KDM4B, NCOA5, DNAJC16, TNC, CUX1
